Organism: Homo sapiens
Source: Harmonizome dataset Carcinogenome Chemical Perturbation Carcinogenicity Signatures
Set type: small molecule perturbation
Association: gene-small molecule perturbation associations by differential expression of gene following small molecule perturbation
Measurement: gene expression by L1000 assay

Increased expression (33):
CIAO3, LCN2, MOK, ABCC5, HERC6, AKT1, NUDT9, PLP2, MAP7, ANO1, NPDC1, SOCS2, DNMT3A, CBR3, GPATCH8, TGFBR2, KIF14, DDX42, CEBPZ, MBOAT7, TIAM1, SEMA3B, ADO, CHAC1, PMM2,
ECH1, CREG1, H2BC21, SH3D19, FKBP4, TRIM2, SPTAN1, EZH2

Decreased expression (35):
- SLC35F2 (solute carrier family 35 member F2)
- HSD17B11 (hydroxysteroid 17-beta dehydrogenase 11)
- HSPB1 (heat shock protein family B (small) member 1)
- TRIB3 (tribbles pseudokinase 3)
- HACD3 (3-hydroxyacyl-CoA dehydratase 3)
- IARS2 (isoleucyl-tRNA synthetase 2, mitochondrial)
- LOC124907782 (dual specificity protein phosphatase 22)
- CNDP2 (carnosine dipeptidase 2)
- ADI1 (acireductone dioxygenase 1)
- TARBP1 (tRNA guanosine 2 -O-methyltransferase TARBP1)
- C2CD5 (C2 calcium dependent domain containing 5)
- DNAJA3 (DnaJ heat shock protein family (Hsp40) member A3)
- FBXL12 (F-box and leucine rich repeat protein 12)
- CCNB2 (cyclin B2)
- TM9SF3 (transmembrane 9 superfamily member 3)
- CDC42 (cell division cycle 42)
- COG7 (component of oligomeric golgi complex 7)
- PCNA (proliferating cell nuclear antigen)
- ICAM3 (intercellular adhesion molecule 3)
- FGFR4 (fibroblast growth factor receptor 4)
- MNAT1 (MNAT1 component of CDK activating kinase)
- WBP1L (WW domain binding protein 1 like)
- BATF (basic leucine zipper ATF-like transcription factor)
- HMOX1 (heme oxygenase 1)
- MAGEC1 (MAGE family member C1)
- ITGAL (integrin subunit alpha L)
- MCTP1 (multiple C2 and transmembrane domain containing 1)
- TCTN1 (tectonic family member 1)
- RBM47 (RNA binding motif protein 47)
- PDIA3 (protein disulfide isomerase family A member 3)
- PRPF4 (pre-mRNA splicing tri-snRNP complex factor PRPF4)
- MAGEC2 (MAGE family member C2)
- IRF2 (interferon regulatory factor 2)
- CTSB (cathepsin B)
- CTSS (cathepsin S)

Gene set: CRCGN012_HEPG2_24H:A03
DMSO perturbation at 24 h in HEPG2 (Carcinogenome)
